CPC006 HT115 6H-BRD-K28907958-11.1
Homo sapiens, Enrichr library LINCS L1000 Chem Pert

Set type: genes differentially expressed after treatment with a drug or compound
Resource: https://clue.io/

Up-regulated or higher (94):
EPHB2 HOMER2 LRP8 LEPR DNAH9 NPAS2 WNT7A CASP6 IGF2R TAFAZZIN CMAS SYK CXCR5 ITGB5 KCND3 MAP7D1 PHKB HSPA1L TAPBPL ANKRA2 GOLGA2 ATP11A PLCE1 FOXO3 LAP3
TG KRT84 HTR5A EN1 ORC1 ATP5F1D NRG1 LHCGR PLPBP HEMK1 PCLAF SOX11 HUS1 PRPF18 XBP1 AMDHD2 CLDN7 JPT2 PPP1R14B PATJ GTF2H2B PROS1 IL22RA1 NR3C1 IGFALS
KRT12 DDB1 AASS KRAS WSB2 TAF4 MVB12B MEAK7 HDGFL3 TBC1D1 ATXN10 ALDH18A1 POU3F2 APOOL PPP1R7 ARID5B ARHGAP33 MOG MLNR AGR2 ADH5 UBQLN2 NPEPL1 P2RY13 GABBR2
NBR1 CD44 FZD3 IFNA14 POU4F2 PTMA CEP76 KRT13 CPD REEP4 KCNK5 KDM4A HUNK GPR22 RELB DHRS7 XPO6 CARMIL1 COCH

Down-regulated or lower (67):
- ZSCAN12 (zinc finger and SCAN domain containing 12)
- CACNB1 (calcium voltage-gated channel auxiliary subunit beta 1)
- COL8A1 (collagen type VIII alpha 1 chain)
- EEF1D (eukaryotic translation elongation factor 1 delta)
- ZNHIT3 (zinc finger HIT-type containing 3)
- HLA-DRA (major histocompatibility complex, class II, DR alpha)
- CDKL5 (cyclin dependent kinase like 5)
- POLD4 (DNA polymerase delta 4, accessory subunit)
- CAMK2A (calcium/calmodulin dependent protein kinase II alpha)
- HHEX (hematopoietically expressed homeobox)
- CSNK1A1 (casein kinase 1 alpha 1)
- STAT5B (signal transducer and activator of transcription 5B)
- GAPDH (glyceraldehyde-3-phosphate dehydrogenase)
- PTGS1 (prostaglandin-endoperoxide synthase 1)
- ZNHIT2 (zinc finger HIT-type containing 2)
- OXCT1 (3-oxoacid CoA-transferase 1)
- PSMC6 (proteasome 26S subunit, ATPase 6)
- SESN1 (sestrin 1)
- GHITM (growth hormone inducible transmembrane protein)
- MYL9 (myosin light chain 9)
- ADK (adenosine kinase)
- ASB1 (ankyrin repeat and SOCS box containing 1)
- ZSCAN2 (zinc finger and SCAN domain containing 2)
- CIB2 (calcium and integrin binding family member 2)
- FERMT2 (FERM domain containing kindlin 2)
- DNAJC4 (DnaJ heat shock protein family (Hsp40) member C4)
- CDT1 (chromatin licensing and DNA replication factor 1)
- JPT2 (Jupiter microtubule associated homolog 2)
- LIPA (lipase A, lysosomal acid type)
- AP3S2 (adaptor related protein complex 3 subunit sigma 2)
- DSCR4 (Down syndrome critical region 4)
- ESRRG (estrogen related receptor gamma)
- PUM2 (pumilio RNA binding family member 2)
- ZNF79 (zinc finger protein 79)
- COPB2 (coat protein complex I subunit beta 2)
- TFDP1 (transcription factor Dp-1)
- HSP90AB1 (heat shock protein 90 alpha family class B member 1)
- GZMB (granzyme B)
- SGCB (sarcoglycan beta)
- CCDC40 (coiled-coil domain 40 molecular ruler complex subunit)
- HLF (HLF transcription factor, PAR bZIP family member)
- CCL18 (C-C motif chemokine ligand 18)
- ACTL8 (actin like 8)
- SIRT5 (sirtuin 5)
- ZNHIT6 (zinc finger HIT-type containing 6)
- AOAH (acyloxyacyl hydrolase)
- ZZEF1 (zinc finger ZZ-type and EF-hand domain containing 1)
- CD86 (CD86 molecule)
- ZNF787 (zinc finger protein 787)
- ZSCAN16 (zinc finger and SCAN domain containing 16)
- ARHGAP25 (Rho GTPase activating protein 25)
- MELK (maternal embryonic leucine zipper kinase)
- DHRS2 (dehydrogenase/reductase 2)
- HGF (hepatocyte growth factor)
- DPYD (dihydropyrimidine dehydrogenase)
- PVRIG (PVR related immunoglobulin domain containing)
- HLTF (helicase like transcription factor)
- DCAF8 (DDB1 and CUL4 associated factor 8)
- CHD3 (chromodomain helicase DNA binding protein 3)
- ARID4A (AT-rich interaction domain 4A)
- PRB1 (proline rich protein BstNI subfamily 1)
- DNAH3 (dynein axonemal heavy chain 3)
- DCPS (decapping enzyme, scavenger)
- LINC01565 (long independently transcribed non-coding RNA 1565)
- DAXX (death domain associated protein)
- DCP1A (decapping mRNA 1A)
- ZNF783 (zinc finger protein 783)
